Organism: Mus musculus (genes given as human orthologs)
Source: ChEA3 benchmark signatures
Content: genes that go down after a single transcription factor is knocked out, knocked down or overexpressed (GEO study)

Genes (278):
AGL, SELENBP1, RPL22L1, FST, DHRS7, CNMD, CDS2, DIO1, PPP4R1, SGPL1, ABCC3, ATG7, SEC61G, TMPRSS2, HSPA1B, IGFBP1, STMN1, CENPQ, PROM1, CDK18, CHRDL2, ECT2, CYP26A1, IDH2, CASKIN2,
COQ8B, PGAP2, SLC23A1, GMNN, PRUNE1, SLC13A2, TSKU, GSTM1, SGK1, SDC4, LPL, GM2A, MBL2, MCM4, TPM1, DCT, ADHFE1, NCAPD2, MCM5, CYB5A, TNFRSF19, ATR, TIE1, ANKRD33B, SLC15A4,
SEC61A1, MPEG1, EDEM2, GINM1, HSD17B13, CCNB2, GLRX, NCALD, SLC29A1, SRM, PDIA4, CLPTM1L, RPS5, PLK3, NADK, LCN2, NDRG1, LRATD1, SHCBP1, NEDD9, SLC23A2, DUSP6, POLE, GSTM3, GATM,
ORMDL3, KATNA1, RBBP8, TUBA1B, EPHX1, KRT18, C1GALT1, LARP1B, ALAS1, CDC20, FMO5, FDX1, PGD, GSR, SLC25A51, TMEM53, FEZ2, SMC2, GADD45A, TTK, TNFRSF12A, CENPK, SETD4, INMT, AMMECR1L,
TM6SF2, AGXT, MEIG1, STK25, ICAM1, TUBA8, FHIT, SDF2L1, RPN2, CPE, MT2A, ADSS1, MSH6, TMX1, THRSP, STBD1, HMMR, PLA2G12A, SRXN1, ALDH1A1, SMC4, PTGR1, PLK1, PTTG1, GSTA1,
PLA2G6, SETDB1, STT3B, SLC22A1, YBX3, HSPA5, CDC34, MICAL1, SMPD2, ITPR1, PAPSS2, SLC25A37, CHAF1B, GSTA3, DUSP1, JUN, CCNA2, MCM7, SULT1D1P, SEC11C, POLA1, SLC50A1, AHR, RRM2, NKIRAS1,
PRSS8, NOMO1, CERS2, NOCT, GSTA2, CDK1, GSTA4, RARB, KRT8, PICALM, H2AX, DERL3, RPN1, NUF2, PNLIPRP1, AURKA, SPRYD7, E2F8, UPP2, ENTPD5, CDCA3, PBK, SSR1, TUBB2A, VPS37B,
MCM6, CBR1, FADS1, NHERF1, CKS1B, HMGB2, KRT4, RAPGEF4, ALG5, HYOU1, NEBL, GADD45B, SLC38A2, TGM2, CYP39A1, POR, TNFAIP2, TFRC, CYP1A2, S100A11, TMEM106B, IKBKE, RBP1, CCNB1, NRG4,
MRAP, IRS1, SPRR1A, CDKN2C, CCN4, TXNDC5, PDE4B, GPX7, P2RX4, CPNE3, CENPA, CCND1, ABCC2, TPM4, ANPEP, ERBB3, DAD1, LAMTOR1, TAGLN2, RAD51, PPP1CC, SULT1C2, ACKR3, TGDS, SMPD3,
KCNK1, CKAP5, KYAT3, TCF19, TMED3, CYP17A1, SULT1E1, CSTF3, PEG3, MESD, GSTM2, E2F6, S100A10, DYSF, PON3, PTP4A1, LSM10, GDF15, CKAP2, UBE2C, PCNA, NR1I3, SAR1B, CDCA5, KIF20A,
ARL6IP5, AMY1A, TRIM24, TGFBR2, MAD1L1, RETREG1, PPL, AKR1D1, TK1, ST3GAL1, H2AZ1, PRG4, SERPINA6, UHRF1, MKI67, HSPB1, DDIT4, BPNT1, LECT2, NQO2, BIRC5, ERCC3, TUBB6, MCM2, HTATIP2,
EGLN3, GSTT1, SLC35B1

Experiment: NR1I3 KNOCKIN MOUSE GSE40120 CREEDSID GENE 3070 DOWN
